Set: Foxp3 Deficiency mouse GSE35543 sample 3037
Species: Mus musculus
Database: Enrichr library Gene Perturbations from GEO
Study: GSE35543
Set type: genes differentially expressed after knockdown, knockout, mutation or overexpression of the named gene
Resource: http://www.ncbi.nlm.nih.gov/geo/

Up-regulated or higher (212):
Fbn2, Lrrc75b, BC147527, Smoc2, Cdh1, Ms4a4c, Gm2682, Nmrk1, Lmo4, Stt3b, B930054O08, Ddx3y, Nkg7, Adgrg3, 9530053H05Rik, Kcnmb4, 9530086O07Rik, Ntrk3, Pik3ip1, Serpinb1a, Nme4, Rflnb, BB165335, Klrk1, Esm1,
Ehd3, Mcoln2, Ifi44l, Lonrf3, Trgv3, Plac8, Mfsd6, Shld1, Klrc1, Golm1, Il1rl2, Focad, A630014C17Rik, Rrp12, Prelid2, Emp1, Acp3, Fam78a, Wnt5b, 4921524M04Rik, Ankrd35, Il4, LOC433053, Gpat3, Gpr183,
Scart2, Lhfpl3, Pou2af1, Ifi202b, Rexo2, Gm4047, Mal, Sidt1, Bik, Appl2, Ryr1, C230085N15Rik, Gramd2b, 4930486L24Rik, Dusp10, Susd3, Tgfb3, Adcy6, Eomes, Mx1, Gm7420, Sema4f, Tcf7, Abtb3, Il21,
Dusp6, Cnga1, Afp, Zfand2a, Tmem176b, Mctp2, Cyp4f16, Tmigd1, Abhd15, Pxylp1, Foxq1, Itga7, Thoc2l, Lgals3, A330068G13Rik, Cacnb3, Inafm2, Scg5, Ar, Cemip2, Bicdl1, Pde5a, Aqp3, Stmn2, Ifng,
Pip4k2a, Evi2a, Ggt1, Il22, Gm20199, Scart1, AB124611, Dzip1, Slc35g1, Fes, Il17re, Plekho1, Cldn10, Tmem176a, Dph5, Slc30a4, 5430434G16Rik, Drc1, Ostf1, Cxcr6, Ccl5, Lair1, Tnfsf8, Atp8b4, Cysltr1,
Tgfbr3, Slc20a1, Myo6, Mtus1, Enc1, Dse, Daam1, Luzp1, Ptrh1, Atp10a, B230214O09Rik, Tm6sf1, Dmrta1, Ccl4, Slco3a1, Ifitm2, Stk26, Pxdc1, Abi3bp, Gypc, Gab3, Themis, LOC74457, Serpina9, Rrp15,
St8sia1, Il17a, Ifitm1, Phxr4, Ly6c1, AI506816, Trgv4, Klrd1, Tbc1d4, Ggt5, Dennd4c, Aqp9, Gm10482, 9630009C16, Ramp3, Galnt9, Gm11346, Mboat1, Lypd6b, Igfbp4, Il18bp, Nqo2, Tnfsf14, Hs3st3b1, Apol7b,
St3gal6, Nefl, BB163080, E430014B02Rik, Slpi, Pde3b, Uty, Ube2e2, Slc22a4, Vipr1, Lancl3, Trgv1, Cep290, Pdlim4, Plat, Commd8, Bcl2, 9130004J05Rik, Sema4a, Mettl1, Cpe, 6720462K09Rik, Slc41a2, Fasl, Rnf19a,
Tdrp, Nebl, A130001G05Rik, Iqgap2, Gzmk, Pde7a, Dennd2d, Dapl1, H2-Q10, Pkp4, Qpct, Pus7

Down-regulated or lower (388):
1810073O08Rik 2310015A10Rik 2510009E07Rik 4833444G19Rik 4930422N03Rik 4930431P03Rik 6330407A03Rik 9030420N05Rik 9630010G10Rik 9630013D21Rik A130078K24Rik AA763515 Ccr9 Actg2 Actr3b Adamts6 Adora2a Agl Agpat4 Alcam Anxa4 Apol9b Areg Arhgap20 Arhgef5
Arl6 Arl5a Art2a As3mt Atp6v0d2 Atp6v0e2 AW555355 Axl B830008J18RIK Baiap3 Bambi BB166591 BC018473 BC064078 Bcl2l15 Bcl3 Bex1 Bicd1 Birc2 Birc5 Bmpr2 C030046G05 C730026J16 C77626 C81615
Cacna1s Capg Capsl Casp7 Cass4 Cc2d2a Ccn4 Ccnb2 Ccr3 Ccr8 Ccrl2 Cd200r1 Cd27 Cd274 Cd38 Cd72 Cd79b Cd80 Cd81 Cd83 Cd86 Cd8b1 Cdc50b Celf5 Cerk
Chdh Chst15 Cish Cldn25 Cmtm7 Cnksr3 Cnrip1 Cobll1 Coq8a Cpm Csf1 Csgalnact1 Csrp2 Ctla4 Ctsh Cxcl11 Cybb Cyp4f18 D130037M23Rik D17H6S56E-5 D1Ertd646e D230040A04Rik D330040H18Rik D430019H16Rik D630039A03Rik
D930050J11 Ddx43 Depdc1a Dhrs3 Dnah7b Dnajc12 Dst Dusp14 Dusp4 Dynlt5 E130308A19Rik E230012J19Rik Ebi3 Ecm1 Eif4e3 Elobl Elovl4 Endod1 Entpd1 Epcam Ephx1 Ets2 Eva1b Fabp5 Fah
Fam110a Fam174b Fam241b Fbxl3 Fgl2 Fhip1a Flicr Foxa1 Frmd6 G530011O06Rik Gad1 Gadd45g Gas2l3 Gata1 Gata3 Gbp3 Gbp7 Rgs16 Gdpd3 Gem Gimap5 Gjb2 Glcci1 Glt28d2 GM10003
Gm17767 GM19270 GM20265 GM20309 Gm2897 Gm3373 GM3601 Gnb4 Gpld1 Gpr15 Gpr160 Gpr25 Gpr65 Gpr83 Gprasp2 Gpx7 Gramd1c Gucy1b1 Gzmb Gzmc H2-Ob H2-T11-ps Havcr2 Hhex Hoxb3
Hoxb4 Hpse Hsd3b7 Hsf2 Hspa2 Icam1 Ier5l Ift43 Ift70b Ift80 Ikzf2 Ikzf4 Il10 Il17rb Il1rl1 Il2ra Inpp5f Irf1 Irf8 Itgae Itgb8 Itih5 Itm2a Itpripl2 Izumo1r
Kcnf1 Kcnk6 Kctd12 Kctd12b Kdf1 Kif13a Klk1b27 Klrg1 Krt18 Ky Lamc1 Laptm4b Lclat1 Ldhb Lgmn LOC102634034 LOC665506 Lrrn4 Lrrc61 Lta Lxn Lyrm4 Mageh1 Magi1 Map2
Matk Matn2 Metrnl Mfap1a Mgst2 Mid1 Mmd Mpzl1 Mpzl2 Mreg Ms4a1 Muc1 Myadm Myo1e Myo1d Myo3b N4bp1 Naip5 Nap1l3 Nckap5 Ncmap Ndrg1 Neb Nek8 Nfil3
Nfkbiz Niban1 Nid2 Nol4l Npas4 Nrbp2 Nrn1 Nrp1 Nucb2 Nxnl2 Nxpe4 Ociad2 Pakap Pard6g Patl2 Pcyt1a Pdcd1 Pdcd1lg2 Penk Perp Pex11a Pglyrp1 Phlda1 Phlpp1 Phtf2
Pik3r3 Pim1 Plekhd1 Plin2 Pls3 Plxnd1 Pnkd Pon3 Postn Ppil1 Ppp1r3b Prdm1 Prdm5 Prg4 Prickle1 Prnp Procr Ptger4 Ptprf Ptprj Rapgef5 Raph1 Rapsn Rasgef1a Rasgef1b
Rbm11 Rbpms2 Reep5 Rel Rfk Rhoc Rhod Rin2 Ripk4 Ripply3 Rnf138rt1 Rnf216 Rps6ka1 Rragd Rwdd2a Samhd1 Samsn1 Sapcd1 Scamp1 Scin Sdc4 Sdhaf1 Sec16b Selenom Serinc5
Serpina3g Sesn1 Sh3bgrl Sh3gl3 Sh3rf1 Slc14a1 Slc15a3 Slc17a5 Slc22a2 Slc24a3 Slc35d3 Slc7a10 Slc9b2 Smim48 Snx13 Snx16 Snx18 Snx9 Socs1 Spin2c Src St6galnac1 Ston1 Stx11 Suox
Swap70 Tacc2 Tceal8 Tent5a Tgfbr1 Tjp2 Tktl1 Tlcd2 Tlcd5 Tmbim1 Tmem154 Tmem158 Tmem51 Tnfrsf13b Tnfrsf18 Tnfrsf4 Tnfrsf9 Tnfsf10 Tox Traf4 Trib1 Trp53i11 Ttc39c Upp1 Vps54
Whrn Wls Xaf1 Xist Ypel4 Zbtb10 Zbtb32 Zc3h12c Zc3h12d Zcchc18 Zdhhc23 Zfp862-ps Zfp870
